Gene set: CPC006 HCT116 6H-BRD-K41859756-10.0
Species: Homo sapiens
Database: Enrichr library LINCS L1000 Chem Pert
Set type: genes differentially expressed after treatment with a drug or compound
Resource: https://clue.io/

Up-regulated or higher (126):
- GDI2 (GDP dissociation inhibitor 2)
- RITA1 (RBPJ interacting and tubulin associated 1)
- PDE4DIP (phosphodiesterase 4D interacting protein)
- DNMT3L (DNA methyltransferase 3 like)
- PRB1 (proline rich protein BstNI subfamily 1)
- CEP72 (centrosomal protein 72)
- ITGB3 (integrin subunit beta 3)
- BMP8A (bone morphogenetic protein 8a)
- CCDC144A (coiled-coil domain containing 144A)
- CEBPB (CCAAT enhancer binding protein beta)
- AMACR (alpha-methylacyl-CoA racemase)
- ADH5 (alcohol dehydrogenase 5 (class III), chi polypeptide)
- LCN2 (lipocalin 2)
- CHCHD7 (coiled-coil-helix-coiled-coil-helix domain containing 7)
- BHLHE40 (basic helix-loop-helix family member e40)
- CCL18 (C-C motif chemokine ligand 18)
- APEH (acylaminoacyl-peptide hydrolase)
- MPC2 (mitochondrial pyruvate carrier 2)
- C2CD5 (C2 calcium dependent domain containing 5)
- HLTF (helicase like transcription factor)
- CTRB2 (chymotrypsinogen B2)
- GRM4 (glutamate metabotropic receptor 4)
- HSPH1 (heat shock protein family H (Hsp110) member 1)
- ARID5A (AT-rich interaction domain 5A)
- TCTA (T cell leukemia translocation altered)
- MAPKAPK5-AS1 (MAPKAPK5 antisense RNA 1)
- TPM1 (tropomyosin 1)
- ARHGAP25 (Rho GTPase activating protein 25)
- ITGB5 (integrin subunit beta 5)
- ANKRD26 (ankyrin repeat domain 26)
- IL22RA1 (interleukin 22 receptor subunit alpha 1)
- NAV2 (neuron navigator 2)
- CCR2 (C-C motif chemokine receptor 2)
- FBN1 (fibrillin 1)
- WIPI1 (WD repeat domain, phosphoinositide interacting 1)
- HESX1 (HESX homeobox 1)
- POLD4 (DNA polymerase delta 4, accessory subunit)
- FBXO11 (F-box protein 11)
- GM2A (ganglioside GM2 activator)
- ITGB6 (integrin subunit beta 6)
- HLF (HLF transcription factor, PAR bZIP family member)
- PSME4 (proteasome activator subunit 4)
- PKP3 (plakophilin 3)
- EIF5A (eukaryotic translation initiation factor 5A)
- BLOC1S1 (biogenesis of lysosomal organelles complex 1 subunit 1)
- CDHR1 (cadherin related family member 1)
- ABHD2 (abhydrolase domain containing 2, acylglycerol lipase)
- ABCD3 (ATP binding cassette subfamily D member 3)
- HSP90B1 (heat shock protein 90 beta family member 1)
- CHST5 (carbohydrate sulfotransferase 5)
- FRS3 (fibroblast growth factor receptor substrate 3)
- CEP76 (centrosomal protein 76)
- PRDM16 (PR/SET domain 16)
- RMC1 (regulator of MON1-CCZ1)
- ZNF132 (zinc finger protein 132)
- CALM1 (calmodulin 1)
- SNX3 (sorting nexin 3)
- EPN2 (epsin 2)
- AURKA (aurora kinase A)
- DSG2 (desmoglein 2)
- PHGDH (phosphoglycerate dehydrogenase)
- BTF3P11 (basic transcription factor 3 pseudogene 11)
- CTSS (cathepsin S)
- ERLIN1 (ER lipid raft associated 1)
- EDNRB (endothelin receptor type B)
- CNTN1 (contactin 1)
- BLNK (B cell linker)
- COQ8A (coenzyme Q8A)
- CRTAP (cartilage associated protein)
- KIAA0509
- CTSZ (cathepsin Z)
- ENSA (endosulfine alpha)
- SNCA (synuclein alpha)
- FXR1 (FMR1 autosomal homolog 1)
- CLEC7A (C-type lectin domain containing 7A)
- H2AX (H2A.X variant histone)
- DECR2 (2,4-dienoyl-CoA reductase 2)
- PLS1 (plastin 1)
- CFAP410 (cilia and flagella associated protein 410)
- CENPS (centromere protein S)
- WDR26 (WD repeat domain 26)
- LPCAT4 (lysophosphatidylcholine acyltransferase 4)
- ARHGAP32 (Rho GTPase activating protein 32)
- ASIC2 (acid sensing ion channel subunit 2)
- ATP2A3 (ATPase sarcoplasmic/endoplasmic reticulum Ca2+ transporting 3)
- CDC14A (cell division cycle 14A)
- PUM2 (pumilio RNA binding family member 2)
- CYP2W1 (cytochrome P450 family 2 subfamily W member 1)
- CCL25 (C-C motif chemokine ligand 25)
- CHRD (chordin)
- RBFOX1 (RNA binding fox-1 homolog 1)
- ACTN2 (actinin alpha 2)
- DICER1 (dicer 1, ribonuclease III)
- KLK13 (kallikrein related peptidase 13)
- ARHGAP35 (Rho GTPase activating protein 35)
- KIF1B (kinesin family member 1B)
- POLG2 (DNA polymerase gamma 2, accessory subunit)
- C5 (complement C5)
- BUB1 (BUB1 mitotic checkpoint serine/threonine kinase)
- HBB (hemoglobin subunit beta)
- RPA2 (replication protein A2)
- HAX1 (HCLS1 associated protein X-1)
- JUN (Jun proto-oncogene, AP-1 transcription factor subunit)
- CLCNKB (chloride voltage-gated channel Kb)
- KCNK5 (potassium two pore domain channel subfamily K member 5)
- AKAP1 (A-kinase anchoring protein 1)
- OSER1 (oxidative stress responsive serine rich 1)
- OGG1 (8-oxoguanine DNA glycosylase)
- BCKDK (branched chain keto acid dehydrogenase kinase)
- BEX4 (brain expressed X-linked 4)
- GADD45A (growth arrest and DNA damage inducible alpha)
- PTMA (prothymosin alpha)
- RFX1 (regulatory factor X1)
- ASCC1 (activating signal cointegrator 1 complex subunit 1)
- LHX1 (LIM homeobox 1)
- GABRP (gamma-aminobutyric acid type A receptor subunit pi)
- ZNF586 (zinc finger protein 586)
- FOSL1 (FOS like 1, AP-1 transcription factor subunit)
- CTBP2 (C-terminal binding protein 2)
- ABR (ABR activator of RhoGEF and GTPase)
- DLEC1 (DLEC1 cilia and flagella associated protein)
- ASRGL1 (asparaginase and isoaspartyl peptidase 1)
- SLC25A16 (solute carrier family 25 member 16)
- STIMATE (STIM activating enhancer)
- AP1M2 (adaptor related protein complex 1 subunit mu 2)
- TMEM70 (transmembrane protein 70)

Down-regulated or lower (55):
- AASS (aminoadipate-semialdehyde synthase)
- ABCC6 (ATP binding cassette subfamily C member 6)
- ABI2 (abl interactor 2)
- AMDHD2 (amidohydrolase domain containing 2)
- ARL6IP4 (ARF like GTPase 6 interacting protein 4)
- AXIN1 (axin 1)
- BAG4 (BAG cochaperone 4)
- BDH2 (3-hydroxybutyrate dehydrogenase 2)
- BLCAP (BLCAP apoptosis inducing factor)
- CARMIL1 (capping protein regulator and myosin 1 linker 1)
- CDK10 (cyclin dependent kinase 10)
- CEP57 (centrosomal protein 57)
- CMPK1 (cytidine/uridine monophosphate kinase 1)
- CPNE3 (copine 3)
- CTNNA3 (catenin alpha 3)
- CYCS (cytochrome c, somatic)
- DENND3 (DENN domain containing 3)
- DNAH3 (dynein axonemal heavy chain 3)
- DTNB (dystrobrevin beta)
- ECEL1 (endothelin converting enzyme like 1)
- EIF5B (eukaryotic translation initiation factor 5B)
- F7 (coagulation factor VII)
- FOXG1 (forkhead box G1)
- GPR65 (G protein-coupled receptor 65)
- HMOX1 (heme oxygenase 1)
- HUS1 (HUS1 checkpoint clamp component)
- IFT122 (intraflagellar transport 122)
- IL1R2 (interleukin 1 receptor type 2)
- ITGB4 (integrin subunit beta 4)
- KCNF1 (potassium voltage-gated channel modifier subfamily F member 1)
- LOC440434
- LYRM9 (LYR motif containing 9)
- MAP2K2 (mitogen-activated protein kinase kinase 2)
- MEIS3P1 (Meis homeobox 3 pseudogene 1)
- MT1G (metallothionein 1G)
- MTMR7 (myotubularin related protein 7)
- NBR1 (NBR1 autophagy cargo receptor)
- NCOA3 (nuclear receptor coactivator 3)
- NCR3 (natural cytotoxicity triggering receptor 3)
- NPAS1 (neuronal PAS domain protein 1)
- NQO2 (N-ribosyldihydronicotinamide:quinone dehydrogenase 2)
- NR2F6 (nuclear receptor subfamily 2 group F member 6)
- NRG1 (neuregulin 1)
- NUP188 (nucleoporin 188)
- PHKA1 (phosphorylase kinase regulatory subunit alpha 1)
- STK39 (serine/threonine kinase 39)
- TBC1D16 (TBC1 domain family member 16)
- TGM1 (transglutaminase 1)
- TGM2 (transglutaminase 2)
- UBR7 (ubiquitin protein ligase E3 component n-recognin 7)
- ZNF783 (zinc finger protein 783)
- ZNF79 (zinc finger protein 79)
- ZNHIT2 (zinc finger HIT-type containing 2)
- ZNHIT3 (zinc finger HIT-type containing 3)
- ZNHIT6 (zinc finger HIT-type containing 6)
